Organism: Homo sapiens
Source: Enrichr library Disease Perturbations from GEO
Set type: genes differentially expressed in disease samples or models against controls
Resource: http://www.ncbi.nlm.nih.gov/geo/

Up-regulated or higher (348):
HLA-G, TFF1, C11orf96, TIMP1, SLC9A9, ZNF266, CCN2, RHBDF2, IFITM1, CTSV, MAFF, LCN2, CYP2C9, TMEM61, LINC00261, OLMALINC, SLC16A3, CD55, PYCR1, ARRDC2, GALNT7, PC, SAA4, RESF1, CYP2A7P1,
WSB1, DLK1, RHAG, SCG5, MMP7, DYRK3, TMED9, ZNF83, FBXO32, CHI3L1, SAMD10, APOB, LDHD, GBP3, NCOA7, RNF130, LY75, MMP3, NR0B1, RILPL2, NOS2, RAB9A, DAPP1, AQP12A, IL20RA,
OSER1, ITLN2, C1orf54, SLC2A1, RRN3P1, NPTX2, HS3ST1, LINC00963, CCNO, APP, FOXQ1, IGHG4, FABP6, S100Z, MMP1, CPS1, FAM3B, ZC3H12A, APOA2, AKAP19, CDKN2A, BDNF, ZFAND2A, CRNDE, MCOLN2,
CFI, CASP5, MYRF-AS1, PMEPA1, NWD2, PLCB4, FKBP10, CCL20, LOC100507022, GPR35, FCGR3A, PI3, INPP5D, AKR1C3, ANKRD36C, ADTRP, NFKBIZ, COL3A1, HOXB9, MRAP2, TCN1, ADGRF1, RAP1B, L1TD1, BHLHE40,
TBC1D3F, CXCR4, TMSB4X, RTEL1, NNMT, CA4, PCDHA5, BACE2, VHRT, PRDM1, H1-2, MTCL1, CTSK, AMOTL2, ANKRD36, SLC26A11, RSAD2, LINC00467, SLPI, CMTM1, LOC101927067, PLAAT4, SLC60A1, RALGDS, CARHSP1,
DMKN, EGLN3, CFB, LRP5L, LAMC2, MIR4435-2HG, KRT12, CHST6, OCIAD2, ZNF484, IL18, LINC00342, PLAC8, G0S2, HLA-DMA, ATP6AP1L, NRAP, SEC14L1, PODXL, SGMS2, ALDOB, CCL11, OLFM4, KAZN, GAS5,
PIK3R3, DIRC1, PLAU, ADCY4, CST3, GFUS, HTRA1, SI, CXorf38, HBE1, LYZ, PCSK1, LYN, LAMB1, REG1A, NR2F1, C4BPA, REG4, AHSG, LEPROT, AGPAT4, ADM, NABP1, MICAL2, PHLDA2,
IL27, ADGRE2, LSMEM1, HBA1, SLC9A3-OT1, BBS2, PTGDS, SELENOP, HLA-DRB5, LURAP1L, ANTXR2, ABCC5, ADAM28, TLR3, MDK, GFAP, GAA, ZG16B, HLA-DRB3, ZIC1, HLA-E, SIRAL2, HLA-DRB1, RCAN1, IER3,
CCR6, PRSS36, LOC100507311, ISG15, SAMSN1, LIPA, PRAME, FHL2, CXCL2, SHE, IFNGR2, COL16A1, TF, ABHD2, C22orf23, HBA2, RNF103, IGFBP2, MAGEA10, CXCL8, SAMD9L, BHLHE41, CHRDL2, SYTL1, CARD6,
BDKRB2, HP, SPINK4, HLA-J, COL1A1, SLC25A37, APOC1, NQO1, TM4SF1, PRSS22, CXCL1, WASH2P, LYPD5, SPANXA1, CXCL3, GPT, LDHA, TENT5A, ARHGAP4, EGFL7, SLC49A4, DCDC1, CH25H, ANKRD37, AMPD3,
AGPAT4-IT1, PLK2, NTS, HLA-F, CEACAM6, FAP, APIP, VNN1, UBC, PARP8, C1QTNF12, HLA-DRB4, DUOX2, CTSL, ANO1, AHSA2P, CDV3, FAM241A, REG3A, GREM1, SOX9-AS1, CAPN12, OSR2, TFF2, HLA-A,
SLC28A2, HLA-H, CSTA, CYP3A7, C11orf86, TACSTD2, CD177, CCDC30, ALB, HRCT1, DHRS2, LOC100131826, AFDN-DT, SLC2A14, DUSP5, PIM3, BAMBI, BTN3A3, ZC3H12C, GEM, TSPAN1, ZNF483, PDZK1IP1, DNAJC7, ST3GAL4,
LRP4, HKDC1, DAO, DZIP1L, MTFMT, BIRC3, HBG1, NINL, TRIM22, PITX1, C4BPB, SPON2, MUC13, KRTAP5-8, SPNS2, TRIB1, GDF15, SERPINB5, SLC38A2, MAB21L2, DKK1, NR4A2, AXDND1, LIMK1, DEFA6,
DLL1, ADAMTS4, HOMER1, DDIT4, HSPB1, GRB10, H3-3B, IL1B, TCIM, BLVRA, NOL3, AQP9, RETNLB, STK31, TMC5, AMBP, CASP10, TNFRSF10B, GLYATL1, NR4A1, PLA2G7, AGT, TBC1D15

Down-regulated or lower (252):
GMPPB SCG2 PRPS2 IGHA2 SESTD1 FRAT2 DPP10-AS1 AKAP9 CEP15 SLC66A2 SYCP2L TPO MTAP SLC25A41 PRMT6 TUSC3 PM20D2 FZD8 GFM1 ZNF829 CENPF MYOM2 MAP10 ASPG LUZP2
ANO5 TMED6 LGALS2 PLK4 TCEAL8 ARSL MELK NOM1 PPP6R1 GNAI1 FGFBP2 DTL PIEZO2 ACTN4 SELENBP1 SLC22A5 LOC642236 GAL3ST1 UTP20 H1-10 ARHGAP36 CARMN COL8A2 ABCC4 LGSN
E2F8 DNA2 TUBGCP2 KRTCAP3 GLIPR2 ERAP1 CCND2 MLYCD KRABD1 PDLIM3 GSTA1 NPY CCDC66 SPMIP6 FGF14-AS2 GREM2 ZNF649 ADAMDEC1 GGH TDP2 ZNF367 AMPD1 ALDH1A1 IPO7 BCAT2
CCDC187 DSCC1 ELAPOR2 LINC01560 KIF7 HAPLN1 HACD3 SCOC-AS1 VIL1 ERAP2 UGT2A3 TUBGCP4 TSPYL5 OIP5 CAPN1 TBC1D31 TYMS MPHOSPH6 RNF150 SMC2 MBD3 FAM151A LRRC2 PTGS1 KNL1
CMAHP CENPA SLC1A5 SLC39A5 JCHAIN HDGFL3 CPE MRPL13 ZYG11A PTBP1 DKKL1 APOBEC3A UGT2B4 SLC23A1 FCER1A NEU4 SYNM EIF4G1 PNLIPRP2 PRICKLE2 ZNF773 ZCCHC13 CNN1 CAMP SNRNP70
NUDT12 MIPEP TTF2 ROBO3 AARS1 PPM1F SQOR PRKAA2 MT1JP DDC COXFA4L3 NANOS1 E2F2 PKDCC MT1H FAM111B GJB2 ECHDC1 SFXN2 GRAMD1A SSTR1 SETD1A SST HOTAIRM1 PRMT2IP
GSTA2 SMIM43 NUFIP1 ZNF671 CFHR3 ESCO2 MT1M IFT57 NIBAN1 HOXD10 MT1G HSD3B7 TRAK2 FCER2 ANGPTL1 TNFRSF17 TNNC2 KRT8P41 ST6GAL2 ZNF605 PBK PARP11 CDX2 OGDHL DHX9
SAPCD2 ZSCAN18 UGDH RRM1 SVOPL SMLR1 MT1E MT1B SNHG5 ATPAF1 NUPR2 PCAT7 SPC25 H1-5 KIF5C PAQR4 NANS AK4 HADHA MNX1-AS1 SERF1A FMR1NB IMPA2 FSTL3 MOCS1
XCL1 TTK HSD11B2 MT1X HSPB3 MCM6 GNAI2 MT1F GCNT2 MFSD6L MTFR2 HMGN5 DTYMK MMACHC SASS6 CABP7 NUBPL FOXRED1 TTLL12 TLE2 GMNN DEPDC1 DCDC2 SAMD13 LIPC
KIF22 MKI67 SLC51B HSPA4L PLPPR3 MEST KCNMB4 SYNC PTGR2 HPDL ATOH1 ANKRD1 MSH2 GTF2H2C CAPN13 AKT1 CCR7 PTN UQCRQ LRRC3B GSTA5 SAMHD1 MAD2L1 BRINP3-DT EGR1
TMEM141 BCOR

Gene list: ulcerative colitis DOID-8577 human GSE11223 sample 586
Study: GSE11223
